Gene list: CPC003 PC3 24H-psoromic acid-10.0
Species: Homo sapiens
Database: Enrichr library LINCS L1000 Chem Pert
Set type: genes differentially expressed after treatment with a drug or compound
Resource: https://clue.io/

Up-regulated or higher (6):
PCM1, BCL2, GATA3, ATAD2, DYRK1B, DDX27

Down-regulated or lower (11):
CEP68, DPF2, HNRNPH2, ASB4, IL16, ALDH18A1, CAPG, ZFAND5, KPNA6, ZNF365, MIA2
